Spiroxatrine
Homo sapiens, Enrichr library LINCS L1000 Chem Pert Consensus Sigs

Set type: genes differentially expressed after treatment with a drug or compound
Resource: https://maayanlab.cloud/sigcom-lincs/#/Download

Up-regulated or higher (244):
ABCD3 ABLIM1 ACLY ADARB1 ADGRF5 AKR1C3 ALDH3B2 ANXA4 APLP1 ARHGAP29 ARMCX2 ASCL1 ASRGL1 ASS1 AURKB BATF3 BCCIP BEX1 BICD1 BTK C7 CALR CAMKK2 CAPN2 CASP10
CAV2 CCL20 CD248 CD34 CDH11 CDKN2C CEBPB CELF2 CHIT1 CHL1 CHST1 CILP CITED2 CLDN10 CLEC11A CLGN CLIP2 CNN3 COL15A1 COL3A1 COL4A3 COL5A1 COL6A3 COLEC11 COLEC12
COMP CP CPM CRISP3 CTSG CYTL1 DAPK1 DCHS1 DEFB1 DKK1 DLK1 DNAJC12 DUSP1 EEF1A2 EFHD1 EHF ELOVL2 EMP3 ENPP1 EPHA3 EREG F2R F3 FABP5 FBXO5
FHOD3 FJX1 FLNA FOLR2 FOXL2 FSCN1 FXYD2 FXYD6 GAL GALNT10 GALNT6 GAS1 GATM GNG11 GNG4 GPSM2 GSE1 GSTM3 GUCY1B1 HDAC1 HLA-DQA1 HOXC10 HOXC6 HPGD HSPA8
ID1 IDH2 IFRD2 IGFBP1 IGFBP4 IGFBP5 IL1R1 IMPA2 IQCK IRX5 ISLR ITGA4 ITPR3 KDELR1 KLF10 KRT23 KRT7 LCN2 LGALS1 LRRC20 LTBP1 LY6H LYVE1 LYZ MARCKS
MCUR1 MEX3D MGLL MGP MLF1 MMRN1 MOXD1 MPO MRC2 MRPS16 MUC16 MUC5B MYB MYCN MYL9 MYO6 NAV3 NBEA NDC1 NEIL3 NFATC3 NFIB NHERF1 NID2 NQO1
NR2F2 NSD2 NUP85 OLFM1 OSBPL1A OSMR OXA1L OXTR PAEP PALMD PBK PBX1 PDGFRA PEG3 PELI1 PHACTR4 PIEZO1 PIP PLAC8 PLAGL1 PLK1 PNMA2 PRG2 PRKAR2B PRKCI
PROM1 PRPS2 PRR7 PRRC2A PRSS12 PTGES PTP4A2 PTPN13 PTPRN2 PTX3 PXDN RABGGTB RECK RFK RNASE1 RNASET2 RPL10 RPL39L RPS6KA2 RTN3 RUNX3 RUVBL1 SELENOW SFTPA2 SGMS1
SHC1 SLC25A24 SLC2A4RG SLC39A4 SLC39A8 SLC44A4 SLC75A1 SPAG16 SPAG6 SPC25 SQOR SRC SRM SST ST6GAL1 STK10 STX1A SYNGR2 TAGLN2 TCTN1 TFPI2 TFRC TGFB1 THBS1 THBS4
TMC5 TMSB15A TOB1 TOX3 TSEN2 TSPAN12 TSPAN8 TSPYL5 TTC39A TUBA4A TUBB2A VNN1 VPS13A VPS37B WNT5A WT1 ZC3HAV1 ZDHHC6 ZNF217

Down-regulated or lower (246):
FKBP11, NRIP1, NEK7, IGSF1, AUTS2, KRT5, DNAJB9, MT2A, TCL1A, TXNDC15, NMB, CD99, GPATCH8, DENND1B, CADM1, HDDC2, NDRG2, MT1F, CCNB1, CCR2, SERPINA1, CDK19, RNF7, COBLL1, MXRA7,
MT1X, GEM, TAC1, LEF1, RAB29, CNPY3, CHST2, EGR2, TCTA, PRUNE2, SERPINI1, KRT6A, TUBB6, LIPG, QPCT, CLNS1A, DOCK10, MPZL2, SELENOT, CCR7, SPOCK2, LXN, SLC6A8, JCHAIN, LPXN,
IDO1, EIF2S3, KRT13, QDPR, PCK2, CTSH, BAZ2B, HAGH, NR4A3, PLEKHO1, ATP6V1D, GSTA4, COX17, DUOX2, TIPARP, TRIM37, CCN3, EIF1B, SLC2A3, FEZ1, RNF128, KCTD5, SPRR3, CUL1, PRF1,
STIMATE, HBB, GSTA1, SCPEP1, GPR65, RRAGC, TJP2, FOSL2, ZBED1, PRAME, TCF4, RORA, CD40, SELENBP1, FAM162A, SPARC, PIK3CA, NDRG4, FCMR, ZNF136, BHLHE41, SIAH2, RTN1, SPOCK1, RETREG1,
RIT1, FAM13A, VSNL1, MICAL2, NTRK2, ARL6IP5, PIM2, CXCL14, SLC2A1, USP18, AMDHD2, IRF2, IFI16, EFR3A, CD9, FN1, SLC35A5, DDIT3, OSBPL8, S100A10, TIAM1, DNAJC15, HNRNPL, NPY1R, NRN1,
TMEM158, TGIF1, JAK2, PAK1, RRAS2, CASP2, PLOD2, FLVCR2, NDUFC1, RNF43, DENND5A, GTPBP8, CXCL13, NELL2, STXBP6, PTGS2, RNF139, EDNRB, GSDME, CHIC2, HK2, ENO2, RBM34, HSPA13, CHI3L1,
ARPP19, GGH, PDXK, PHLDA1, CCND2, SCG5, HUS1, AQP3, CD8A, PKP1, ARG2, ABHD4, CTSB, GRIA2, FGFR3, LSM5, GBP2, CES1, TLK2, TEX10, ITK, PHF20L1, GPNMB, ZNF586, AGT,
DDIT4, GPM6B, VAMP1, SCNN1A, PCP4, GCLC, EDEM1, ENTPD1, CFD, COPS2, TMEM87A, CAMSAP2, CEBPZ, LDOC1, SYNGR3, SLC11A2, LRRN3, KCNJ15, HEY1, KCTD14, FZD5, NARS2, NR3C1, GNAS, IL7R,
PCCA, BLNK, SERINC5, STC2, ATP1B3, COPS7A, TGFBI, UGDH, KRT15, HILPDA, GDF15, LAMTOR3, HMOX1, TPD52L1, ASNS, HLA-DPA1, MYCL, JMJD6, RCAN1, UXS1, ATP6V0E2, TIGAR, NUDT9, PLPP1, MAGEA3,
RUBCNL, PLCB1, TMT1A, KLRB1, LRP4, MEIS2, EHD3, NEBL, KCNJ8, SH3BGRL, ISG20, PRDX2, NUSAP1, PSMD6, SH3YL1, OLFM4, CSRP2, IL1RN, COG2, POLR1D, PTPRG
